CPC009 A549 6H-mls-0435541.0001-10.0
Homo sapiens, Enrichr library LINCS L1000 Chem Pert

Set type: genes differentially expressed after treatment with a drug or compound
Resource: https://clue.io/

Up-regulated or higher (99):
ABCD3, ABI2, ACTL7A, ACTN2, ADH5, APEH, ARHGEF18, ASB4, ASRGL1, ATP11B, ATP2C1, ATP6V0E1, C1orf56, C2CD5, C5, CASP10, CBLL1, CCL25, CDC14A, CDH3, CDHR1, CHST5, CNTN1, COPS7B, COPS8,
CRTAP, DHX9, DIAPH1, DNAH9, DNTTIP2, DR1, DRD2, DYNC2LI1, ENSA, EPN2, ERC2, ESR1, FRMPD1, FRS3, FSCN1, FZD1, GADD45A, GDI2, GID8, GRID2, GYG2, HTR2C, HTR3A, IGFBP1, IL21R,
ITGB5, ITGB6, MNAT1, MSX1, NQO2, PIK3R3, PLS3, PLSCR2, PLSCR4, PLVAP, PLXDC1, PLXNA1, PLXNB1, PODXL, POLR3F, POP5, PPP1R14B, PRKAG2, PTMA, PTPN22, RFPL2, RFX1, RIMS2, RNASEH2A, RPL31,
SCYL3, SDHAF3, SIKE1, SLC22A1, SLC29A1, SLC30A10, SLC38A6, SLC38A7, SLC3A2, SNAPC3, SNCA, SOD2, SPINK2, SPN, SPPL2B, SQLE, SRC, SRGN, SRPK3, SSTR3, TPM1, VCAN, VEGFA, XK

Down-regulated or lower (30):
- ADK (adenosine kinase)
- AKTIP (AKT interacting protein)
- ANXA2P1 (annexin A2 pseudogene 1)
- ANXA2P2 (annexin A2 pseudogene 2)
- AP1S1 (adaptor related protein complex 1 subunit sigma 1)
- ATP6V0E1 (ATPase H+ transporting V0 subunit e1)
- ATXN2L (ataxin 2 like)
- BCLAF1 (BCL2 associated transcription factor 1)
- BRD4 (bromodomain containing 4)
- C2 (complement C2)
- CCDC25 (coiled-coil domain containing 25)
- CDH6 (cadherin 6)
- CDKN2A (cyclin dependent kinase inhibitor 2A)
- CEACAM5 (CEA cell adhesion molecule 5)
- CMAS (cytidine monophosphate N-acetylneuraminic acid synthetase)
- CORO1A (coronin 1A)
- CYP51A1 (cytochrome P450 family 51 subfamily A member 1)
- DEFB1 (defensin beta 1)
- DMWD (DM1 locus, WD repeat containing)
- DRAM1 (DNA damage regulated autophagy modulator 1)
- FAM120A (family with sequence similarity 120 member A)
- GCAT (glycine C-acetyltransferase)
- MYO10 (myosin X)
- NR0B2 (nuclear receptor subfamily 0 group B member 2)
- NR3C1 (nuclear receptor subfamily 3 group C member 1)
- NYX (nyctalopin)
- PPWD1 (peptidylprolyl isomerase domain and WD repeat containing 1)
- ZSCAN12 (zinc finger and SCAN domain containing 12)
- ZSCAN16 (zinc finger and SCAN domain containing 16)
- ZYX (zyxin)
